AURKB CPC013 A549 6H:BRD-K63923597-001-02-7:10
Homo sapiens, KEA3, L1000FWD kinase drug targets library

Content: genes that change under drugs that target the kinase (L1000)

Genes (434):
LRRN3, H2BC5, CDKN2A, TNFAIP6, SC5D, BCL2L13, ALDH7A1, NRG1, SLC2A3, ENPP1, COCH, MMUT, ZDHHC13, TRA2A, TPBG, NPY1R, COL8A2, H1-2, ARL3, UCHL1, ALDH4A1, GRN, C1QB, F3, ADGRG2,
SLC22A4, HBE1, GPC4, YWHAZ, WDR13, TUBB2B, ADH5, GREM1, AKR1C2, CD24, PRKACB, FZD5, VWA5A, PKP4, MMP7, LPIN1, SLC4A4, CXCL9, COLEC12, FGFBP1, PTPN4, GCLM, PDE9A, CCL5, WWTR1,
THBS1, VCAM1, NR1H2, WWC1, SKP1, HLA-DQB1, EPS8, HPGDS, BASP1, CYP1B1, INA, TMT1A, STATH, RORA, ELOVL5, ENPP2, NPM1, NELL2, ECI2, LRRC17, NDRG2, IGHD, CYB561, PAN2, PPBP,
CASP4, ODC1, SMARCE1, LOX, S100A11, ZIC1, UCP2, SLC15A2, SCML1, ALDH6A1, SS18, ZBTB20, QPCT, PBLD, TDP2, FXYD5, PAH, GAS7, HOXB7, PTGES, GDI2, DCN, LYN, UPP1, TCN1,
DENND5A, REEP1, GRAMD2B, GSPT2, PCK1, NID1, CDC42SE1, POSTN, SOX9, GDF15, NRN1, CADM1, SPARC, PSPH, SMC3, NQO2, S100A7, DNAJA3, MAGEA6, ALDH5A1, PRR7, MXI1, AHCYL2, DPYSL3, YIPF6,
LPAR1, S100A9, GPM6B, GOLGA8B, PAM16, MGRN1, NPC2, CPE, RPL10, SLC7A11, TSC22D1, TFRC, IL17RB, TXNDC9, DDX17, KRT19, PGD, CTNNA1, CD200, SUMO2, NR2F2, ASPN, CTSC, CFDP1, COL18A1,
WFDC2, ALDH2, LRRC15, PACSIN2, FBN1, STAB1, NAAA, CXCL10, RNASE6, GOLGA4, IL1R2, ABCC1, RTN3, KAT6B, UTP14A, EVI2A, IGHM, PMEL, HSD17B11, HEY1, ACSL1, CSPG4, CXCL14, THY1, ADD3,
IGLV2-23, IDO1, CLIC5, ZG16, MBD2, MED6, SERPINI1, TMEM97, CHD7, CD99, HPGD, CDC45, FOLR1, ZBED2, CHAC1, IMPA2, BCHE, COL6A2, NMNAT2, GPR183, IFITM2, RPS6KA5, FABP1, OXTR, IPO13,
CDC42EP4, KRT14, AQP1, UGDH, DMTF1, EFHD1, CSTA, SOX4, MMP10, PXMP2, HEBP1, MTMR11, SEPHS2, CRISPLD2, CCDC86, NUPR1, STK38L, KRT4, KLF2, FMO1, PTHLH, LDLR, ADH1C, FEZ2, KRT7,
GPRC5A, METRN, ACSL3, PCDH9, SLC39A8, HLA-A, GAL, PDZK1IP1, CLTC, SLC1A1, LYPLA1, HSD11B2, GAB2, NANOG, CALD1, MYLIP, ETV5, FCN1, LGALS2, P4HB, AGT, TACSTD2, CD300A, BEX1, LOXL2,
NIPBL, DNMT3A, CLCN3, EPS8L2, SNAP25, CA2, COL1A1, H2AC6, SEC23A, DIAPH2, DHRS9, PLIN1, PERP, FCER1A, TMEM131L, IGKC, GRIK2, CD163, TMEM158, GATA3, PCSK1N, PNMA1, PDCD4, ZBTB1, STMN2,
ENOPH1, CTSO, TNFSF10, AKAP1, PDIA3, CCN3, SERPINB9, HOMER2, KLK1, USO1, AADAC, SCEL, PAM, P4HTM, NME5, PRDX4, TIMP3, GSTA1, HBEGF, CLEC3B, SDC2, RFNG, ADA, OBSL1, PLPBP,
NCOA6, MAGEA12, RET, IGFBP6, CRIP2, SLC6A8, EIF5A, LXN, PLS1, SLC39A14, PTX3, F13A1, STC2, BPHL, COL3A1, PRUNE2, MNAT1, EFEMP1, NINJ2, TMEM38B, ALB, TPSAB1, CDC42, CDH11, CRYBG3,
ANK2, KDM3A, TNS1, SERPINA1, GATM, LEF1, NSDHL, PLN, CHGB, TAX1BP3, KCNE4, SRC, GPATCH8, STC1, PCDH7, MAPKAPK3, BTN3A2, PTGER3, SUZ12, DDX42, TUBB2A, PLPP3, MT1M, AKR1C1, SERPING1,
KCNMA1, PLAAT3, MAN1B1, RAB2A, TCTA, FXYD3, EGR3, EVI5, NEBL, GOLGA8A, PLCL1, CCNB2, TSPAN7, ATP11B, RELN, TPSB2, DNAJC6, PTP4A1, FGFR1, PLSCR4, KCTD12, PECR, VASP, MYOF, PLPP1,
HLA-DQA1, CDV3, ME1, GPD1L, PFDN4, GABRE, TRIB2, GUSBP11, KRT15, GUCY1A1, MGLL, CTBP2, BTN3A1, G0S2, GUSBP3, RDX, S100A8, LCN2, SLC25A36, ARHGDIB, BTN3A3, TRPS1, SCG2, COL4A6, IRAK1,
LRRC41, FAR2, GAS1, GANAB, AK1, TAGLN2, E2F2, CCNG2, TRIM29, ERLIN2, PIK3C2B, COL10A1, LIPG, CTSZ, CIAPIN1, IGLL3P, MAGEA3, VPS4B, PIP, EPHX1, MUC5B, WNT5A, NFE2L1, TM9SF3, HSPA1A,
RPS4Y1, CRIP1, SLPI, KLF4, GLYR1, RIMS3, FRY, DICER1, SSX1
